Organism: Homo sapiens
Source: Harmonizome dataset Carcinogenome Chemical Perturbation Carcinogenicity Signatures
Set type: small molecule perturbation
Association: gene-small molecule perturbation associations by differential expression of gene following small molecule perturbation
Measurement: gene expression by L1000 assay

Increased expression (10):
SLC37A4 KLHL21 CNPY3 CENPE TRAPPC4 GFOD1 EIF2B3 CHN1 SYNGR3 RPS6KA3

Decreased expression (17):
SCYL3, NPDC1, ISOC1, RNF167, PUF60, MSN, PFN1, NUSAP1, RBM34, NT5DC2, GGPS1, PON2, IGFLR1, TTYH1, SLC27A6, DNAAF11, TBCE

Gene list: CRCGN015_MCF10A.WT.HP_24H:I09
phenformin 11.16 um perturbation at 24 h in MCF10A.WT.HP (Carcinogenome)
